ERBB4 knockdown 96h MCF7
Homo sapiens, Enrichr library L1000 Kinase and GPCR Perturbations

Set type: genes differentially expressed after knockdown, knockout, mutation or overexpression of the named gene
Resource: https://clue.io/

Up-regulated or higher (300):
AAK1 ABCA7 ABHD2 ACKR5 ADRB2 AFF2 AGRP AK2 AKAP9 ANKMY1 AOC4P APRT AQP2 ARAP1 ARHGAP24 ARHGAP33 ASIC3 ATG4A ATP2B3 ATP6V0A4 ATXN7L1 AVPI1 B3GAT1 BCO1 BPY2
BRD7P3 BTN2A2 C13ORF41 C14ORF56 C2orf72 C5AR2 C9ORF38 CABP5 CANT1 CAPN10 CARF CCDC40 CCDC57 CCN6 CDK20 CEP152 CEP162 CMKLR2 CNNM2 COPE COPS8 CRACDL CXCR5 DBT DCUN1D1
DDR1-DT DDX21 DET1 DMRT1 DNAAF1 DRD3 DTNB EAPP EDA EDRF1 EEF1A1 EEF1G EMC2 EPB41L5 EPHA5 EPN3 EPS15L1 ERC1 FAM182B FAM204A FAM50B FDFT1 FICD FKBP1A FLJ20712
FLJ42627 FMOD FSTL4 FUT5 GABRQ GARNL3 GARS1 GBF1 GDAP2 GEMIN7 GFRA2 GIPR GJA9 GMPPA GNAT1 GPATCH4 GPX5 GRIA3 GRIN2C GRM7 GTF3C2 H2BC12 H2BC7 H4C7 HEMK1
HIF3A HLA-DRB4 HMGCL HOXA3 HOXC4 HPS6 HRH4 HSPA1L IFNA2 IFNA6 IFRD1 IGHA1 IL1RAPL1 JADE3 KCNA4 KCNAB3 KLHDC4 KLHL35 KRT19P2 KRT8 LHCGR LILRA1 LOC100131510 LOC100131532 LOC729164
LOC730101 LPAL2 LSM6 LY6G6E LZTS1 MAST1 MC3R MCF2 MED25 MEFV MEPE MINDY2 MMACHC MMP25 MOCS2 MROH9 MRPL35 MTHFD2L MTHFSD MTNAP1 MTO1 MTRF1L MYCN MYCT1 MYEF2
MYO10 MYO1C MYO7B NFASC NOL10 NOL7 NOVA2 NPHP4 NPVF NPY2R NR1H2 NR5A1 NRIP2 NTM NTN3 NUDT7 OCLM OPRK1 OR10H2 OR2H2 OR7A10 OR7C1 OSBPL2 OSBPL7 PCDH11X
PCDHA6 PCDHGA11 PCDHGA8 PDCD5 PDPR PDZD7 PES1 PEX1 PGS1 PIAS3 PIDD1 PIGQ PIK3R2 PIN1P1 PLPP3 PMFBP1 PPARA PPP2R5A PRKD1 PRPF3 PRR34 PTEN PTMS PYGO1 QPCTL
RAB3IL1 RAD52 RARB RAX RBM26 RCVRN RDH8 RECQL5 REN RESF1 RGS6 ROBO4 RPAIN RPAP1 RPL13 RPL13A RPL23A RPL30 RPL32 RPL34 RPL37 RPL41 RPL6 RPL7 RPL7A
RPL9 RPLP0 RPLP1 RPS10 RPS13 RPS15 RPS16 RPS18 RPS24 RPS27 RPS3A RPS4X RXFP3 SAA3P SACK1E SCARB1 SCIN SCUBE3 SDK2 SENP5 SIRT7 SLC28A1 SLC38A10 SLC45A2 SLC48A1
SLC49A3 SLC9A3 SMPD2 SPTBN5 SRPK2 SRSF8 SUGP1 SUPT7L SYF2 TAF13 TAP2 TAS2R7 TBR1 TBX4 TCL6 TEX41 TGM5 THAP4 TIMM22 TJP3 TLR4 TLX1 TMEM268 TMPRSS15 TNFSF8
TNIP3 TP53AIP1 TP53I11 TPT1 TRAV8-3 TRPC5 TRPM3 TUBA8 TUBBP5 UBTD1 UQCRH VASH1 VAV3 WTAP XCR1 XYLB ZFHX2 ZNF197 ZNF234 ZNF304 ZNF324B ZNF451 ZNF471 ZNF688 ZP2

Down-regulated or lower (300):
AARSD1, ABHD17A, ADAM30, ADAMTS8, ADAMTSL4, ADPRH, ADRA1A, AGBL5, AGO3, AMBN, AP1AR, APC2, APH1A, ARHGEF5, ARMC7, ATRX, B3GNT2, BMP8A, BORA, BRPF1, BTBD3, BUB1, C1orf105, C2CD5, C3orf36,
C9orf40, CACNG4, CADM3, CBL, CCL11, CD46, CD6, CDC14A, CDH8, CDK3, CDK5R2, CDK7, CEMIP2, CENPE, CENPO, CEP170B, CETN1, CGRRF1, CHRM2, CKMT2, CLDN15, CLUHP3, CRCP, CRYBG2, CSDE1,
CSPG5, CSRP1, CSTF2T, CTDP1, CTLA4, CYBRD1, CYP2C9, DCAF15, DDX25, DFFB, DHRS7, DMTN, DNAH17, DNTTIP2, DOCK5, DPF1, DRD5, DSTNP2, E2F6, EEF1E1, EGR4, EIF4EBP2, EMX1, EPB41L2, EPHA4,
ESYT1, FAM184A, FANCA, FBXO42, FCRL2, FOCAD, FOXN3-AS2, FZD2, GAPDH, GAS2L1, GDF15, GFM1, GJB4, GLP1R, GMEB1, GNAS, GNB5, GPS2, GRIP2, GRM6, GSTM1, GTF2IRD1, H2AX, HELZ, HIC1,
HLCS, HMCES, HMGCS1, HMGXB4, HPF1, HROB, ICAM1, ICMT, IFT25, IL22, IL25, IL4R, INPP1, INPP5J, IQSEC3, KATNA1, KCND1, KCNJ10, KEL, KHSRP, KIF13A, KIF24, KIF2A, KLHL23, KLHL7,
KLRC3, KLRC4, KMT5A, KNTC1, KRT1, KRT35, L1TD1, LARP6, LBR, LDLR, LGALSL, LIMD1, LLPH, LMAN1L, LMNB2, LMTK2, LMX1B, LOC100505870, LOC100507284, LPAR2, LRP1B, LSM5, LSR, LUZP4, MAGEC2,
MAP3K9, MARK2, MED16, MEX3D, MFN1, MIF, MLLT11, MNT, MOB1A, MRTFA, MS4A5, MTA1, MUC8, N4BP3, NCK1, NELL1, NFKB2, NHLH1, NOS1, NSG1, NT5DC2, NUP160, NUP62, ONECUT2, OR1A1,
OR2F1, OXT, PAK2, PAPOLG, PARP11, PARP12, PAX7, PBX2, PDE6A, PFDN6, PFKFB2, PGGT1B, PHF2, PIGH, PKNOX1, PLEKHH3, PLK4, PLPBP, POLQ, PPIF, PPIG, PPP1R12B, PPP1R8, PPP2R5E, PPP4R3A,
PRAMEF12, PRKD3, PSMB8, PSME4, PTGER4, PTGIS, PTPN1, PTPN21, PTPRJ, RAD17, RANBP2, RAP2B, RAPSN, RBBP9, RCBTB1, REC8, RELB, RERE, RFC4, RFPL2, RFX3, RIPK2, RNASEH2B, ROCK1, RPL10A,
RPL24, RPS7, RRP1B, S100A13, SAMD4A, SCAPER, SCD5, SEMA4F, SERPINB8, SF3A3, SGCB, SH3TC2, SLC17A3, SLC18A3, SLC22A7, SLC25A21, SLC25A46, SLC39A9, SLC41A3, SLC4A1AP, SLC9A7, SMAD4, SMARCAL1, SMIM8, SMO,
SOS2, SPAG7, SPEN, SPOCK1, SRF, STAU2, STK25, STMN1, STX8, TACC1, TAF12, TAP1, TAS2R16, TCF3, TERF1, THY1, TIAM1, TLCD3A, TMPRSS2, TNFRSF4, TNPO2, TOR1A, TRAM1, TRIM21, TRMT9B,
TYW2, UBE2D2, UPK3A, USP33, USP46, VIPR2, VPS13D, WDR25, WDR4, WDR76, WEE1, WNT2, WWTR1, XIAP, XPO7, YES1, YIF1B, YIPF5, ZBTB17, ZBTB3, ZBTB39, ZNF239, ZNF267, ZNF41, ZNF440
